Trequinsin
Homo sapiens, Enrichr library LINCS L1000 Chem Pert Consensus Sigs

Set type: genes differentially expressed after treatment with a drug or compound
Resource: https://maayanlab.cloud/sigcom-lincs/#/Download

Up-regulated or higher (243):
A2M ABCA5 ABHD6 ACD ACLY ADAM28 ADAMDEC1 ADH1B ADH1C ADI1 AKR1B10 AKR1C1 AKR1C2 AKR7A2 AMIGO2 AMPD3 APOD ARNT2 ASPH ATP6AP2 ATP6V1D BAMBI BDH1 BLNK BPIFA1
C7 CALR CAMK2N1 CCL2 CCNL2 CD40 CDC25B CDC45 CDKN1B CDO1 CHGB CHN2 CIAPIN1 CIB1 CIDEC CLC CLCA1 CLDND1 COL9A3 COX7B CSF2RB CTSH CXCL12 CXCL14 CYBA
DCP2 DEFA5 DEFB1 DHRS2 DLK1 DNAJA3 DNAJC12 DTL DUSP6 EIF5A ENTPD1 EPHA4 F13A1 F2RL1 F3 FA2H FABP4 FAM162A FANCI FBXL12 FCGBP FDX1 FH FKBP4 FKBP5
FOXO4 FXYD3 GABRE GALC GCNT3 GINS1 GINS2 GLT8D1 GLUL GNA15 GOLGA8A GOLGA8H GOT1 GPNMB GPR37 GRAMD1C GSN GTPBP8 HDAC2 HELLS HIGD1A HMGB3 HOOK2 HOXB2 HOXB6
HOXC6 HPGD HSPA6 IFT27 IGF1R IGFBP2 IGFBP4 IGFBP5 IQGAP2 IRF4 IRS2 ITGAE ITGB3BP ITM2C KIF14 KIF5C KYNU LAMP5 LCP1 LGALS3BP LIPA LITAF LPXN LSM5 LSP1
LXN LYVE1 MAF MAN1C1 MAOA MAVS MBP METTL17 MFAP4 MGAM MGAT1 MGP MGST3 MKKS MLH1 MMD MMP7 MRPS16 MT1X MTUS1 MUC5AC MXRA5 MZB1 NCAM1 NDN
NPY1R NR0B1 NR3C1 NSG1 NTS NUP210 PARP2 PBX1 PCDH9 PCNA PCP4 PDCD4 PDE8A PEG3 PEX11A PGD PKIA PLA2G2A PLCG2 PLP1 POLG2 POLR2I POU2AF1 PPOX PRDX3
PRKAR2B PRNP PSMC3IP PTTG1 PURA RAB25 RAB38 RARRES1 RBM34 RFC2 RNASE1 ROBO1 RPA2 RPS4Y1 RRAGD S100P SAMSN1 SAT1 SCAF4 SCG5 SELENOW SFRP1 SLAMF7 SLC19A2 SLC23A2
SLC2A10 SMC1A SPAG7 SPINK1 SPINT2 SPRY2 SRSF1 SSBP2 SSR4 SST STAB1 STAP2 STXBP2 TCIM TCL1A TESC TF TFF3 THBS2 THBS4 THYN1 TIMM22 TIPARP TM4SF4 TMEM230
TMEM51 TMT1A TMX4 TOB1 TPBG TRIM2 TSPAN8 TST TXNIP UBE2J1 UBQLN2 WASHC4 WDTC1 WWC3 ZCCHC24 ZFP36L1 ZIC1 ZWINT

Down-regulated or lower (248):
ADAMTS1, ADAT1, ADCY9, ADGRE5, ADRB2, AHNAK, AK1, ANPEP, ANXA2, APOBEC3B, ARHGAP44, ARID5B, ARL4A, ARMCX3, ARPC1B, ATF7IP, AXL, BCAT1, BDNF, BID, C2CD5, CADM1, CALD1, CAMP, CAP2,
CAPN2, CARD10, CAV1, CBS, CCDC6, CCDC91, CCDC92, CCN2, CD59, CD93, CDC42EP3, CDK19, CDK2AP1, CEACAM1, CEBPG, CGA, CHI3L1, CIAO3, CLIC1, CLIC3, CLIC5, COL6A3, COXFA4L2, CRCT1, CRIM1,
CRIP1, CRISP3, CRYBG1, CSRP1, CSTA, CTNNAL1, CUX1, CX3CR1, CXCL10, DCK, DDAH1, DDX21, DEPTOR, DIO2, DIXDC1, DMD, DRAM1, DUSP2, EDNRA, ELOVL5, ENAH, ENG, EPHA2, ESM1, EXPH5,
FAM171A1, FHOD3, FOLR1, FOSL1, FOXJ3, FSD1, FSTL1, FUT1, GAL, GGT1, GGTLC1, GJA1, GLIPR1, GRIA2, GRSF1, GYG1, GZMH, HIP1, HLA-DQA1, HMOX1, HPCAL1, HSPB1, HSPB8, IFITM2, IFITM3,
IFT57, IKBKE, IL27RA, INHBA, INTS13, ITGA5, ITGA6, ITGB1, ITGBL1, ITPR3, KANK1, KCNMB1, KCNN4, KIF5B, KLF11, KLF2, KLK10, KRAS, KRT14, KRT16, KRT17, LAMA3, LAMA4, LAMP3, LAP3,
LGALS2, LOX, LPP, LTBP1, LTF, MAGOH, MAMLD1, MAP7, MAPKAPK3, MARCKSL1, MEF2C, MEIS2, MET, METRN, MNDA, MSLN, MTCL1, MYBL2, MYO10, MYO5C, NACC2, NCOR2, NFATC3, NFIL3, NPR3,
ODC1, OLR1, ORM1, OSBPL10, P3H2, PAK4, PCYOX1, PDGFC, PDLIM1, PEG10, PHLDA2, PI3, PKP2, PLAC8, PLBD1, PLCB1, PLEKHA5, PLSCR3, PODXL, POSTN, PPL, PPM1H, PPP2R5E, PRF1, PRKCA,
PRSS23, PSMB8, PTP4A3, PTPRF, PTX3, PXDN, PYCR1, RASIP1, RASL12, RBPMS, REEP1, RFTN1, RGCC, RGS13, RHOB, S100A10, S100A12, S100A2, S100A6, SCGB1D2, SCGB2A1, SEC14L1, SEL1L3, SEMA6A, SERPINB9,
SERTAD2, SLC16A1, SLC17A3, SLC35F2, SLC38A1, SLC47A1, SLC7A1, SLC7A11, SLITRK5, SLPI, SMCO4, SMTN, SOCS2, SORBS2, SPINK2, SPRR2B, SPTAN1, SRGN, STAM, STC2, STEAP3, SUMO3, SYPL1, TACSTD2, TAGLN,
TAOK3, TBC1D1, TBC1D9, TEAD4, TGFB1I1, THBS1, TJP2, TM4SF1, TMEM35A, TNNC1, TOX, TPM1, TPM4, TRAPPC3, TRH, TRIB3, TSPAN12, TSPAN4, USP13, USP6NL, VEGFC, WFDC1, YME1L1
